Organism: Homo sapiens
Source: ChEA3 benchmark signatures
Content: genes that go down after a single transcription factor is knocked out, knocked down or overexpressed (GEO study)

Genes (265):
AAMP, ABHD8, ABLIM1, ACP5, ACTG1, ADCY6, AKT2, ANAPC5, ANKRD28, ANP32B, ANXA2, ANXA5, ANXA6, ARHGAP45, ARHGDIA, ARHGDIB, ARHGEF1, ARL6IP1, ATG12, ATOX1, ATP2A3, ATP5PO, ATP6V0C, ATP6V0E1, BANF1,
BCAT2, BROX, BTG2, BUB3, C12orf57, CALM1, CALM3, CCL25, CCND3, CCR9, CD2, CD27, CD37, CD3G, CD4, CD52, CD6, CD74, CD8A, CD8B, CDC20, CDCA8, CDK1, CDKN2D, CERK,
CFL1, CLIC1, CLK1, CLK3, CNOT2, CORO1A, COX6A1, CRIP1, CRNKL1, CSNK1G2, CSRP1, CSTB, CTSL, CYB5A, CYBA, CYFIP2, CYTIP, DAP3, DBNL, DCK, DDX39B, DDX54, DGKA, DNAI4, DTX2,
DUSP2, DYNC1H1, DYNLL1, EDF1, EEF1A1, EIF1, EIF3G, ELAVL1, ETS2, EWSR1, EZH2, FAM107B, FAM117A, FCHO1, FERMT3, FNTA, GDI1, GNAI2, GNAS, GNB2, GPSM3, GRK6, GSN, GTF2B, GTF2H4,
H2AZ2, HACL2, HAT1, HAUS3, HDAC7, HMGB1, HMGCL, HNRNPL, HNRNPM, ICAM2, ID3, IDH2, IDI1, IGHM, IL17RA, IMP3, IRAG2, ITGB2, ITK, JUND, KIF11, KRT8, LAPTM5, LBR, LCK,
LCP2, LDB1, LGALS1, LRCH4, LSM4, LSP1, LTB, LY6D, LY6E, LYPLA2, MAP4K1, MAP4K2, MAST3, MCM7, MED27, MIEN1, MIF4GD, MNS1, MRPS24, MSRB1, MYL12A, MYL12B, NBEAL2, NDUFA7, NFKBIA,
NHERF1, NNT, NRDC, NSG2, NSMCE1, NUP54, PDHB, PGK1, PIM1, PLXND1, PNKP, PNRC2, POLR2G, PPDPF, PPIA, PPP4C, PPTC7, PSMB3, PSMB8, PSMD4, PSMD9, PSME3IP1, PSTPIP1, PTP4A3, PTPRCAP,
RAB24, RAB8A, RABAC1, RAC2, RAG1, RAG2, RAMP1, RAN, RASAL3, RASSF5, REEP5, RGCC, RGS14, RMND5A, RNASEK, RNF167, RNF5, RPL13, RPL18, RPL28, RPL34, RPL41, RPS11, RPS2, RPS23,
RPS28, RPS5, RSRP1, S100A10, S100A11, S100A13, SARAF, SCAMP3, SEC13, SELENOT, SELPLG, SEPTIN9, SF3A2, SF3B5, SFT2D1, SHISA5, SIN3B, SIT1, SLA, SMARCA4, SMDT1, SNRPB, SNRPD2, SNRPG, SOCS1,
SPNS1, SRI, SRSF2, SSNA1, STAG2, STK38, STUB1, SUN2, SYF2, TCF7, TGFB1, THY1, TIMM13, TLE5, TMEM160, TMSB4X, TOP2A, TRADD, TRIM27, TRPC4AP, TRPV2, TSC22D4, TSPO, TUBA1A, TUBA1B,
TUBA1C, TWF2, UBB, UBC, UBE2S, UBL5, UQCR11, UQCRC1, UQCRH, USE1, UVRAG, YPEL3, YWHAZ, ZFP36, ZNRF1

Experiment: IKZF1 MUT HUMAN GSE2501 CREEDSID GENE 2259 DOWN
